# CHTF18

Organism: Homo sapiens
Source: CM4AI KOLF21J CRISPRi Gene Perturbation Atlas, Harmonizome

Up-regulated genes (300):
NLRP5, SLC17A2, BZW1, SPMIP3, LEP, TBCEL, HLX, OR52E4, PMP22, CHST5, GGNBP2, ZNF99, PMP2, PCDHB12, TSSK4, FNDC9, ODF1, RRH, CA5A, HLA-DMB, CHRND, GJA3, PCDHGA7, NPR3, BHMT,
SLC25A41, DNAH2, C8orf74, ZNF683, LSM2, GDPD3, CXCR2, SPAG8, OR2T8, LIN7B, LLGL1, UBE2E3, RUNX3, UBE2U, CEACAM8, OVGP1, OLFML1, DUSP15, CFAP74, ADGRA3, CENPO, ATP6V0D1, SMIM10L2A, C1orf162, GOLGA8N,
HMGXB4, NOD1, TRH, GRHL3, OR2I1, SMIM47, NAT2, TLR9, ZNF446, EMP1, FAM120C, DNAH12, CD6, VCX3A, VAMP8, H2BC17, TRARG1, GDF6, IGSF23, MIX23, SPACDR, NBPF8, DYNAP, SERINC4, UBE2L5,
ASB14, GBX2, TXNDC8, NCF1, ENDOU, CHST1, TEX101, LOC124906892, CDH10, CASP8, FUNDC1, IFTAP, PI15, TMPRSS4, NCR3, RETNLB, KDM7A, CMPK2, VSTM2A, CDCP2, NTF3, PDZD9, H3C13, C17orf107, CHKB,
GTSF1, ZNF705G, MSX1, KISS1R, C17orf100, WARS1, IMPG2, SERPINB3, GPR87, SIRT3, IL40, TMEM276, ACTL10, IRX4, BCL2L11, GSC, MRPS14, C11orf42, AVPR1A, MNT, SMIM45, PLCD4, RBM20, KIF24, UBA7,
LINGO3, ITGA11, ANGPTL8, MTMR12, AGAP4, NAT16, CLEC2B, MMP20, SLC25A6, PRR29, ZC2HC1C, FXYD2, KIAA0586, LTV1, FCRLB, IGIP, SAMD11, MYB, VPS18, ADAM33, DCAKD, PDE6C, NYX, COL17A1, C20orf203,
CAPN6, MUC6, TMBIM6, TMT1B, VAX2, MUCL3, PSD3, PTP4A1, RAB2B, HAS1, ANKRD34A, HNF1B, TMEM204, BIN2, CIMIP2A, NHLRC4, ZBTB18, POF1B, TPRX1, SMYD1, DMRT1, LETM2, APOBEC4, IL31RA, PADI3,
APOA2, KLHDC8A, PLA2G1B, NFIX, RCVRN, RGS8, MCMDC2, PDZRN4, CLEC2L, EDAR, MS4A15, HAVCR1, SLC25A22, RIPK2, ADAM12, LRRD1, CNTFR, MGARP, FAM9C, LHX4, MRAP, ANKRD35, TFEB, NXPE1, GABPA,
PEX10, SLC25A21, RNF227, HLF, GNG13, ATXN7, HEATR9, A3GALT2, ACY3, GPR18, SHISA8, ALLC, BTK, ZNF567, AMHR2, VNN2, PCDHB4, DNAH1, SBSPON, RNF113B, MCHR1, PSORS1C1, MUC16, CDC20B, GNRHR,
GPRASP3, OR2B6, ALG10B, FAM228A, TBX15, NPFFR1, PGA5, TTPA, MTMR9, FGF21, MARCHF5, CAPSL, ADH1A, SEPTIN12, TGM7, HJV, ART4, ZNF541, OR14A2, RNF17, WFDC1, OAZ3, CFHR4, SCIN, CLDN5,
GPR12, DPYSL5, CNTF, FCGR2B, C8orf89, LRCH4, SRMS, NUTM2B, TWSG1, RPL7A, SP6, TEKT5, SPATC1, UCN2, BOLA2, ARRDC2, CREG2, TRPM2, PPP1CB, ELFN2, GREP1, LTK, CCDC170, CFAP144, CNTN5,
HTR1B, RSPO3, LRRC72, CCR9, ZMYND15, TIFA, RBM44, AQR, OR52N4, TMPRSS7, MCCD1, RUFY4, CPO, GOLGA6L7, PSME3IP1, FER1L6, ASB12, TBC1D13, ACSL5, TMEM229A, TRABD2B, TBCK, ACKR3, IST1, BBS5
